esophagus squamous cell carcinoma DOID-3748 human GSE20347 sample 607
Homo sapiens, Enrichr library Disease Perturbations from GEO

Study: GSE20347
Set type: genes differentially expressed in disease samples or models against controls
Resource: http://www.ncbi.nlm.nih.gov/geo/

Up-regulated or higher (271):
CCL20, APOBEC3B, FZD6, CST1, CA9, MARCKSL1, SELL, CKS1B, TSPAN1, S100A8, CHST2, TMEM132A, PPFIA1, AMIGO2, LDHB, FOXM1, ODAM, EFNA1, VOPP1, SLC6A10P, LGALS1, ASPM, AIM2, SCRN1, NRN1,
TGFBI, COL5A2, MFHAS1, KRT17, DTL, SMYD3, POLE2, VTCN1, RAI14, STEAP1B, DSG2, THBS2, GCLM, EGFL6, FST, ANO1, ENAH, GINS2, TRIP13, ZHX2, IFI44, SERPINH1, CBX3, NDE1, MMD,
APOBEC3A, IDO1, DDX60, RFC4, TPX2, SULF1, BID, LYN, MMP12, MAD2L1, TCIM, FABP4, DHRS2, MLIP, IGLC7, C1S, IFI44L, UCHL1, ATAD2, CXCL13, MMP9, KIF14, ISG15, GSDME, MAGEA11,
KCNS3, IFI30, PTHLH, ENO2, CHODL, CHRM3, SLC38A6, EPCAM, XCL2, CES3, LOC652493, IGLV1-44, MMP13, AKR1C3, MAGED4B, MMP2, IL36G, COL11A1, NTRK2, FMO3, ECT2, CYAT1, ZIC1, GSTM2, IGF2BP3,
PTPRZ1, FUT8, BST2, NUDT11, IGKV1OR2-108, UBE2C, PLAT, FABP6, HLTF, AURKA, CYP26A1, BASP1, LAPTM4B, FNDC3B, JAG2, SLC39A14, CHST15, KIF20A, VCAN, SFRP4, IGL, ZNF721, MUC4, PRSS21, THAP12,
GPNMB, ABCC5, IGLV2-23, KIF4A, MEST, PAPSS2, IFITM1, ADH1C, CTSK, OSR2, POSTN, NTS, CALB1, COL1A2, SPP1, MFAP2, COL10A1, FTL, IFIT3, SPANXC, CEP55, IFI27, SLC6A8, PLAU, IGLL3P,
IGF2BP2, BLM, LOXL1, LY6E, CXCL8, ASS1, MTHFD2, GINS1, CXCL9, FANCI, FSCN1, LAMC2, MCM10, FAM216A, EXO1, AKR1B1, RAD51AP1, PROCR, AEBP1, CENPA, GABRE, SH2B2, TXNRD1, SPANXB1, APOL1,
TMEM158, TTK, IGFBP3, CXCL10, KIF23, MAGEA12, YEATS2, ALCAM, AKR1C1, APOC1, ACKR3, STIL, HMGA2, PMEPA1, ARPC1B, ANP32E, PBK, HERC5, CDC25B, LUM, LPCAT1, MAGEA6, CDH11, BUB1B, MYBPC1,
CXCL1, SCHIP1, HOXC10, DLGAP5, FADD, SLCO1B3, SOX4, RSAD2, IGKV4-1, CDK1, IFI6, S100A7, SNAI2, TRAF5, SP140L, SEL1L3, HMGB3, NCF2, HOXA10, HOXA9, MMP10, MMP1, PITX2, KIF15, IGK,
LY96, ODC1, CDKN3, LAMB3, ATP1B3, COL4A5, PXDN, VNN1, CCNB2, IGHG2, NDC80, NELL2, MMP3, HJURP, IFIT1, NUAK1, MCM2, TOP2A, HEY1, LRRC8D, GSTM1, PRSS23, RBP1, IGKC, GGH,
PFN2, GPX2, KIF18B, PCOLCE2, CIT, TFRC, CBS, MYBL2, FOXD1, COL6A3, PLAG1, ORC6, SNX10, RUNX3, FADS1, POU2AF1, NETO2, MLLT11, AGR2, MAGEA3, HOXB7

Down-regulated or lower (329):
ABCA8, ABHD5, ABLIM1, ABLIM3, ACADM, ACOX3, ACP3, ACSL3, ACTG2, ADGRG6, ADGRL2, ADH1B, ADIRF, ADRB2, AHNAK, ALDH2, ALDH9A1, ALG9, ALOX12, ALOX15B, AMOTL2, ANXA3, ANXA8, ANXA9, APPL1,
AQP3, ARHGEF10L, BBOX1, BEX4, BLNK, BMAL2, BSPRY, C1orf116, C7, CALML5, CAMK2N1, CAST, CCDC6, CCNG2, CD207, CD24, CD59, CDA, CDKN2AIP, CEACAM1, CEACAM6, CEACAM7, CEP15, CES2, CH25H,
CHFR, CHMP2B, CITED2, CLCA4, CLEC3B, CLIC3, CLIP1, CMAS, CNN3, COBL, COX7A1, CPEB3, CPPED1, CRABP2, CRCT1, CRIP2, CRISP3, CRNN, CRY1, CRYAB, CRYBG1, CRYL1, CST6, CTNNAL1, CWH43,
CXCL12, CXCR2, CYP2C18, CYP2J2, CYP3A5, CYP4B1, DDAH1, DENND2D, DENND4C, DHRS1, DHRS11, DMXL1, DNAJB6, DNASE1L3, DPYD, DSC2, DSG1, DUOX1, DUSP5, DYNLT3, ECHDC2, ECM1, EHD3, EHF, ELOVL4,
ELOVL6, EMP1, ENDOU, ENTREP1, EPB41L3, EPHX2, EPHX3, EPS8L1, EPS8L2, EREG, ERO1A, ETFDH, EVPL, EXPH5, EYA2, FBXO3, FCER1A, FGFBP1, FLG, FMO2, FOS, FUT3, FUT6, FYCO1, GALNT12,
GALNT7, GCHFR, GDPD3, GEM, GIPC2, GMDS, GPD1L, GPX3, GRN, GULP1, GYS2, H2BC4, HBA1, HBB, HEBP2, HIGD1A, HLF, HMGCR, HOPX, HPGD, HPSE, HSDL2, HSPB8, ID4, IL13RA1,
IL18, IL1RN, IL36A, IL36RN, INPP1, ISOC1, ITM2A, ITPR2, IVL, KAT2B, KLF4, KLK11, KLK13, KLK5, KLK6, KLK7, KLK8, KRT1, KRT13, KRT24, KRT4, LGR4, LIMCH1, LMBRD1, LRP10,
LRRFIP2, LY6D, LYPD3, MAB21L4, MACO1, MAL, MALL, MANSC1, MAOB, MAPK13, MARCHF2, MGLL, MGP, MOXD1, MPZL2, MREG, MXD1, MYH11, MYO6, NACC2, NAGK, NAPA, NMRK1, NMU, NOD2,
NPEPPS, NUAK2, NUCB2, OR7E14P, P2RY14, PAIP2B, PALMD, PAX9, PBX3, PCYOX1, PDCD4, PDLIM2, PDZD2, PDZD8, PELI1, PGAP4, PGD, PIGN, PITX1, PKP3, PLAGL1, PLEKHG6, PLK2, PLN, PLP1,
PMM1, PPL, PPP1R3C, PRRG4, PRSS3, PSCA, PTGS1, PTK6, PTN, RAB14, RAB25, RANBP9, RASAL1, RBM47, RCAN2, RHCG, RNF141, RORA, RP2, RRAD, RRAGD, S100A14, S100P, SAMD9, SASH1,
SCEL, SCNN1B, SEMA4D, SEPTIN10, SERPINB1, SERPINB13, SERPINB2, SERPINB4, SERPINB6, SH3GLB1, SH3GLB2, SH3TC1, SIM2, SLC16A6, SLC16A7, SLC22A3, SLC24A3, SLC27A6, SLC35C1, SLC61A1, SLC6A1, SLPI, SLURP1, SMAGP, SMAP1,
SMPDL3A, SNX16, SNX24, SNX3, SNX7, SPAG1, SPAG16, SPHAR, SPINK5, SPRR2C, STK39, STN1, SULT2B1, SYNPO2L, TAGLN, TECR, TFAP2B, TGFBR3, TGM1, TGM3, TJP1, TLR3, TMED3, TMEM100, TMEM254,
TMOD3, TMPRSS11E, TNKS2, TOLLIP, TP53I3, TPPP3, TRIM13, TRIOBP, TRIP10, TSPO, TTC9, TUBB6, TXN, UBL3, UNC13B, UPK1A, USP6NL, VAV3, VLDLR, VSIG10, WNT5B, WWC1, ZBED2, ZDHHC13, ZNF185,
ZNF365, ZNF426, ZNF750, ZSCAN18
